# Emd KO mouse GSE5304 sample 1199

Organism: Mus musculus
Source: Enrichr library Gene Perturbations from GEO
Set type: genes differentially expressed after knockdown, knockout, mutation or overexpression of the named gene
Resource: http://www.ncbi.nlm.nih.gov/geo/

Up-regulated or higher (289):
Trp53inp2, Gm11702, Cbr2, Mef2d, Cox8b, Idh3g, Map7d1, Drap1, Samd4, Tma7, Usp47, Hmga1b, Kcmf1, Psap, Rpl23, Lpin1, Tom1, Map2k2, Retnla, Rpl38, Rpl28, Uqcrc1, Anxa5, Gpi1, Hdgf,
Ndufc2, Mef2c, Tmbim6, Tsc22d3, Msrb1, Myot, Trdn, Dcn, Mgst3, Ndufa13, Retreg1, Fth1, Tuba4a, Kmt5a, Hspb7, Cited2, Mknk2, Rpl3l, U2af2, Pnpla2, Cs, Lpl, Abcb4, Eif4g3, Ubc,
Atp2a2, Bnip3, Rps27rt, Amd1, Gm5526, Chac1, Dgat2, Lancl1, Ndufb9, Ddit4l, Inmt, Igfbp5, Tpt1, Ap4s1, Selenow, Tprg1l, Cog6, Selenop, Pgm2, Eno3, Prune1, Sqstm1, Ubr5, Vcp, Aco2,
Cox6c, Gnpat, Psmc2, Marchf6, 2310061I04Rik, Gstp1, Adi1, Eepd1, Ptp4a3, Ubr3, Hnrnpul1, Rps6ka2, Carm1, Ndufv3, Tnnt1, Phka1, Grina, Rgcc, Cops8, Lonp1, Gapdh, Cox4i1, Atp5mc3, Cpt1b, Nt5dc3,
Larp1, Cd74, Bckdk, Pdzrn3, Nek7, Gpam, Smyd2, Alpk3, Syngr2, Sh3bgr, Psmb7, Pptc7, Esd, Dennd4b, Ckm, Rtn2, Kcna7, Scn1b, Pink1, Phlda3, Saraf, Gsn, Ndufb8, Myoz1, Gm12191,
Egln1, Nnt, Gm4076, Mylk2, Cacna1s, H2-Aa, Pdk4, Timm10, Nme2, Tacc2, Asb10, Svil, Kxd1, Gadd45g, Ctdnep1, Cox6a2, Serpinb6a, Mfn2, Myo18a, Srebf1, Gys1, Nrap, Pfkm, Ube2g1, Bltp2,
Pfkfb3, Asb11, Hsp90ab1, Nudt3, Cdk2ap1, Hspg2, Sun2, Fabp3, Slc25a3, Lynx1, Atp5f1c, Myh4, Polr2k, Lmod2, Rcsd1, Dcaf11, Pdk2, Sdhb, Eif4g1, Gpcpd1, Speg, Ccdc91, Ctsd, C3, Eif1,
Stk25, Hadhb, Fbxo32, Spryd7, Myh7, Ryr1, Cmya5, Samm50, Ndufa12, Inpp5j, Myl3, Idh2, Fxr2, Ech1, Atp2a1, Strn3, H4c3, Neat1, Mrpl55, Rere, Eef1a2, Acadm, H2-Eb1, Adss1, Acta1,
Vps72, Spns2, Ndufa3, Uqcr11, Tmod4, Kif21a, Psmb2, Chchd10, Aqp1, Acadvl, Pygm, Park7, Rhob, Sorl1, Babam1, Ppm1b, Rsph3b, Sar1b, Ubr4, Cryab, Cacng1, Cuta, Cst3, Pttg1, Etfb,
Me1, Psmd8, Ccdc6, Psmd2, Rpl22, Arfgef1, Arpc5l, Hectd1, Lamp1, Gm10221, Ca3, Cd24a, Plekhb2, Klf9, Csnk1g2, Rps18-ps6, Ramp1, Asb14, Gatd3a, Ubxn6, Clip1, Plcl2, Ndufs5, Serpine2, Tcap,
Gm16374, Gmpr, Dusp26, Bag3, Cisd1, Prxl2b, Coq7, Anapc5, Ldhb, Pebp1, Ypel3, Des, Nfe2l1, Fau, Ghitm, Gpx3, Hk2, Rab12, Dynll2, Acacb, Myom1, Paip2, Smox, Tmcc2, Rasd2,
Golga4, Prdx3, Npepl1, R3hdm1, Cdv3, Ndrg2, Ckmt2, Eef2, Plekhb1, Vldlr, Tnni2, Ndufs7, Cyp27a1, Atp5f1d

Down-regulated or lower (311):
Casq2 Fabp4 Tmed9 Mylpf Hacd1 Vkorc1 Tmsb10 Actn2 Cdkn1c Rps24 Eef1g Hspb2 LOC100044627 Fdx1 Rpl11 Hba-a1 Rpl4 Thbs4 Rps3a1 Pfn1 Gm10269 Lox Pcolce Agl BC023105
Col3a1 Rps15a Laptm4a Rps14 Rpl14-ps1 Churc1 Xdh Fh1 Mfap5 Rbm3 Stbd1 Rpl18 Ndufs6 Tnmd Islr Col5a2 Actc1 Rab7 Rnf115 Rps27a Rpl36al Rpl7 Myoz2 Vim Tuba1a
Mrpl27 H3f5 Ecrg4 Eln Ndufc1 Plagl1 Rpl26 Pkia GM20253 Tmem70 Tcp1 Rps7 Ctsl Plin4 Spp1 Ndfip1 Rpl12 Hnrnpa3 P4hb Ptgis Tfrc Serpinf1 Eef1a1 Rps29 Hrc
Dynll1 Rpl31-ps12 Calm1 Cox7a2 Rpl17-ps10 Calu Atp5po Cct5 Lgals1 Ppia Tspan3 Sparc Tuba8 Col6a2 Smim10l1 Fitm1 Kdg4 Ndufb4 Rac1 Myl1 Tnni1 Nrep Rplp1 Rpl5 Ube2d3
Chchd1 Ube2d1 Hspa8 Rps26 Oaz1 Nutf2 Rps5 Col5a1 Mybph Atp5pd Ndufb7 Egr1 Rheb Itm2a Gdi2 Art3 Fam98a Sumo2 Hnrnpab Ppib LOC100504949 Srsf5 Epdr1 Mfap4 Casq1
Ogn Apobec2 Calm2 Mbp Psmc5 Kera Dag1 Rps8 Psmd6 Ostc Serpinh1 Mb Rpl14 Rcn3 Rpl10 Synpo2 Pgk1 Crtap Pgam2 Lmcd1 Kdelr2 Gm8225 Rps16-ps2 Myl6 Rpl27
Ssr3 3930401B19Rik Mpz Noct Ccng1 Rpl17-ps9 Cfl2 Fkbp9 Calr Crip1 Ndufv2 H19 Actg1 Rpl10a Actb Pam Dap Pdia3 Rpl9 Eno1 1200015M12Rik Rpl8 Col1a1 S100a16 Fmod
Rpl35 Col11a2 Mtch1 Hmgn2-ps1 Sypl2 Atp5pf Cavin4 Fhl1 Gm3150 BC094435 Col12a1 Uqcrh Rps2 Atp5me Rpl39 Hmgn1 Rpl13 S100a11 Sdhc Tuba1b Eif4a1 H2ac23 Dynlrb1 Col4a1 Ube2e1
Cd81 Atp5mf Fxyd1 Tnnc2 Tubb5 Myl9 Sec13 Myh2 Postn Tmco1 Gm2606 Mest Rpl3 Hint1 Cav3 Morf4l2 Gdpd3 Col6a3 Psma3 Bgn Atp5mc1 Irs1 Rps23 Dynlt1a Igf2
Tnfrsf12a Ndufab1 Ndufb5 Gng10 H3f3a Ndufa8 Ifitm2 Mesd Nedd4 Mpc1 Vcl Atp5f1b Rps11 Tmem38a Snrnp27 Tmsb4x Rpl15 Col11a1 Cycs Hbb-b1 Prkar1a Lum Rps17 Chad Pdlim3
E430024C06RIK Ankrd2 Rtn4 Ttn Myom2 Tpm4 Emp1 Cav1 Csrp3 Rps10 Rpl34 Dstn Fstl1 Acta2 Rpl23a Mpc2 Ppic Aplnr Tceal8 Aqp4 GM19420 Hspa5 Rpl7a Col6a1 Ero1a
Rpl22l1 Rps28 Rpl19 Col1a2 Timm17a Gm12508 Glo1 Hspb1 AI464131 Mfap2 LOC630855 Myadm Fbn1 Rps12 Immp1l Comp Rpl27a Gm6402 Gm6788 Itgbl1 Tnnt3 Ndufa11 RAB1 Sec61g Pmp22
Bsg Atp5pb Cystm1 Ndufa1 Gpx1 Erh Atp6v1g1 Rbp7 Col4a2 Ctsc Coa5

Study: GSE5304
